Gene set: Fludrocortisone Acetate-125 mg/kg in CMC-Rat-Heart-3d
Species: Rattus norvegicus
Database: Enrichr library DrugMatrix
Set type: genes differentially expressed in rat or human cells and tissues after a compound
Resource: https://ntp.niehs.nih.gov/drugmatrix/

Up-regulated or higher (308):
Dnajb9, Lmod2, Capn15, Sars1, Cebpd, Dsp, Adora3, Kcna2, Psmd11, Cox6a2, Lmcd1, Smim7, Gfpt2, Pgls, Ccng1, Pgm1, Tmem65, Cox17, Cd63, Acot13, Obscn, Klf9, Ap2m1, Asic3, Tmem14c,
Cxcl1, Lgals1, Rpl29, S100a4, Kcnk2, Fth1, Fh, Chd4, Csrp3, Vegfb, H1f0, Lrpprc, Ccr5, Hk1, Glod5, Fos, Tnfrsf12a, Ptp4a3, Lrg1, Lsm12, Ehd4, Git1, Hhatl, Slc25a4, Ddit4l,
Plec, Ak3, Cdip1, Micos10, Rpl6, Psmd2, Depp1, Bola3, Faap24, Usp2, Baat, Psme1, Bag3, Jup, Cpt2, Apoc1, Mrpl17, Clpp, LOC100125365, Selenop, Snx3, Abra, Prdx1, Capg, Mrpl42,
Psmd12, Ndufb10, Btg2, Emc3, Ywhag, Rps6, Xirp1, Cox7b, Fmc1, Clic5, Trnt1, Rrad, Cuta, Fhl1, Tob2, Psme4, Vps25, Mag, Adra1b, Mylk3, Atp1b1, Tacr1, Slc48a1, Rasl10b, Raly,
Ppp1r18, Araf, Kars1, Tmem50a, Selenbp1, Sult1a1, Dhrs7c, Hp, Dcakd, Eif2s1, Septin2, Cyp26b1, Dmac1, Lamtor1, Per1, Idh3g, Slc25a3, Ywhah, Adprhl1, Retsat, Pecr, Ccl2, Swi5, Acadl, Srsf5,
Atf3, Psmb7, Vdac2, Hip1, Phlda1, Akr1b1, Dot1l, Smad5, Sertad1, Prdx2, Rexo2, Srrm2, Ckm, Serping1, Slc4a1ap, Ibsp, Slc2a4, Samm50, Trim63, Acta1, Psmc5, Atp5po, Pkp2, Hspa8, Gc,
Eef2, Med1, Prkab1, Cpd, Chst10, Eif3g, Rps3a, Bag1, Fitm1, Rack1, Eif4e2, Ppm1f, Arf5, Nlgn2, Slc25a20, Anxa5, Gclm, Atp5mc2, Hspb7, C1qc, Babam2, Cfl1, Ucp2, Junb, Rab3a,
Ldhb, Enc1, Ndufs7, Itpa, Gpx3, Crat, Tpm1, Ndrg4, Cdc42, Rps15, Ndufaf8, Eci3, Cdh13, Tcea3, Sec31a, Csnk1d, Cisd3, Tmem50b, Ptgds, Dapk1, Vps51, Hspb6, Tuba1b, Pdk4, Atp5pb,
Zfp36l2, Alb, Cyb5b, Ppp1cb, Hadhb, Schip1, Hrg, Stat3, Atp5mf, Clybl, Pgm2, Pts, Acadm, Lamp1, Isg20l1, Phldb1, Hspb8, Inhbe, Popdc2, Pcsk7, Tst, Ppif, Mypn, Mrps23, Gstp1,
C1qbp, Timm10, Acsl1, Tceal9, Wdr83os, Ccn2, Pnpla2, Ddx24, Oxa1l, Alas1, Klc2, Uqcc1, RGD1561181, Sert1, Ivns1abp, Psmc4, Aqp7, Sgta, Hmga2, HIST1H4B, C1qb, Apoe, Psmd3, Bsg, Timm13,
Ppp1cc, Txlnb, Arid2, Unc119, Mif, Txnip, Slc4a3, Cops4, Scn4a, Tomm22, Arl6ip5, Mcee, Pabir1, Herpud1, Phpt1, Pde4dip, Fam111a, Coq3, Nedd4, Ghdc, Chkb, Gyg1, Acy1, C1qa, Cryab,
Plat, Ctbp1, Zfp36, Rps19, Map2k5, Got2, Acox1, Pfdn1, Tmem126a, Ppp2r1b, Banf1, Rangrf, Serpina3c, Plpp7, Chchd3, Rpl10, Ldha, Gatad2b, Rpl32, Pdlim3, Foxa3, Cpt1b, Dcxr, Phb2, Bhlhe41,
Gmpr, Osbpl9, Pdk2, Hipk2, Emc10, S100a1, Etfb, C19h1orf198

Down-regulated or lower (292):
Coa5, Spink8, Wsb2, Ubl3, Gnb1, Tppp3, Psma4, Zbtb7a, Tmem11, Pmvk, Sdcbp, Jade1, Sh3bgr, Sub1, Nnt, Cav1, Selenof, Col4a1, Trappc13, Suclg1, Sar1b, Cox7a2l, Amfr, Dlc1, Col5a1,
Btf3, Fbxo11, Eln, Smap2, Sirt5, Dennd5a, Hopx, Pitpnb, Sdhb, Sptbn1, Rnf10, Tpm2, Tsen34, Dync1li2, Miga2, Calm2, Sypl1, Htra3, Btbd1, Zfp36l1, Immt, Serf2, Pnrc2, Nme2, Hrc,
Maf1, Myadm, Rps11, Cs, Prr5l, Ece1, Ndufb5, Tagln2, Ap1s2, Klc1, Ilk, Sod2, Ptpn11, Pnp, Selenow, Mxd4, Bmal1, Prp2, LOC690109, Plcg1, Pacc1, Grpel1, Dnaja2, Cycs, Cdkn1a,
Ttc1, Arf4, Nid2, Tmem204, Clic2, Dync1i2, Dlg1, Pcbp1, Col4a5, Sln, Hspe1, Tbca, Ndufa5, Marcks, Inpp5a, Ndufb11, Hprt1, Nexn, Wbp1l, Lix1l, Mrpl28, Ppp2ca, Txn1, Sparc, Tmpo,
Ppp2cb, Pfdn5, Akr1a1, Clcn1, Rnase4, Sorbs1, Ccdc47, Dusp3, Uqcrc2, Alas2, Marchf6, Clu, Nrep, Atp5f1c, Igfbp5, Mfn2, Rnasek, Dcn, Col6a3, Pnrc1, Prc1, Casq2, Vdac3, Calm3, Ccdc141,
Fbxo9, Id3, Ybx1, Ppp1r3c, Bzw2, Ccdc80, Smpd1, Arl8b, Aldh6a1, Hmgn1, Wdr1, Tmem147, Dyrk2, Pcolce, Ndufb8, Lamb1, Hnrnpk, Rraga, Ube2b, S100a16, Habp4, Mpc1, Ankrd13c, Obscn, Wls,
Doc2g, Cavin1, Ccni, Cisd1, Ndufa3, Sparcl1, Dnajc9, Atp5mc1, Aldh3a2, Ankrd10, Fbln5, Rhot1, Ldhal1, Mrps7, RT1-Da, Col6a1, Nek9, Echs1, Mrps12, Mrpl16, Itga7, Cavin3, Kgd4, Ddx50, Rps20,
Ivd, Dusp7, Hibadh, Zfand6, Ybx3, Mpnd, Mier1, Lum, Lamtor2, Tardbp, Rpl23, Mlip, Tspan3, Dnpep, Uhrf2, Paqr6, Dnaaf9, Ip6k1, Pole4, Mrfap1, G0s2, Wdr13, Cd48, Cxxc5, Rnpep,
Apoo, Col2a1, Cdc50a, Ostf1, Ltbp4, Pxdn, Canx, Asb8, Csde1, Rbm39, Dlat, Clpx, Chmp5, Slco2b1, Tmod3, Abi3bp, Pgam1, Itm2c, Bckdhb, Vim, Cox8b, Ppp1r14c, Mrpl43, Afg3l2, Sorbs2,
Macrod1, Mrps35, Tprg1l, Tmcc2, Ndufv2, Arl2bp, Nfib, Myl3, Tnni3, Dst, Gja1, Tspan12, Atp5f1d, Rbbp7, Fabp4, Rock2, Napa, Slc38a2, Hspa5, Mrps31, Actn2, Sox18, Acaa2, Tubb4b, Nap1l4,
Scn7a, Timm21, Rere, Cstb, Atp5mc3, Fundc1, Pmp22, Dstn, LOC685548, Pacsin2, Ddc, Lage3, Stmn1, Fhl2, Cops9, Dram2, Laptm4b, Vegfa, Fads3, Auh, Cavin2, Cul3, Mybpc3, Agrn, Pgk1,
Hadh, Cox5a, Zeb1, Dab2ip, Uba2, Kank1, LOC100910973, Lsm14a, Cd74, Ddi2, Ndufa10l1, Pan3, Snw1, Snrnp27, Serbp1, Psma6, Mccc1
